Organism: Homo sapiens
Source: Enrichr library RummaGEO DrugPerturbations 2025
Set type: genes differentially expressed after treatment with a drug or compound
Resource: https://rummageo.com/

Up-regulated or higher (1300):
AAK1 ABCA1 ABCA3 ABCB1 ABCB9 ABCD1 ABLIM1 ABTB2 ACHE ACP7 ACTN4 ACVR1C ADA ADAMTS17 ADAP2 ADGRE2 ADGRG6 ADIRF ADNP2 ADORA2A ADPRH AFDN AFF2 AGR2 AHNAK2
AIF1L AKAP12 AKIRIN1 AKR1E2 AKT2 ALDH1L2 ALDOC AMIGO1 ANGPTL4 ANKRD1 ANKRD18B ANKRD34B ANKRD6 ANO5 ANPEP AP1S3 AP2A2 APBB1 APLP2 APOC1 APOE APOOL ARAP2 ARC AREG
ARFGEF3 ARHGAP26 ARHGAP27 ARHGAP4 ARHGAP44 ARHGAP8 ARHGEF16 ARHGEF3 ARHGEF35 ARHGEF5 ARHGEF6 ARID3B ARL13B ARL6IP1 ARMCX1 ARMCX5 ARMCX5-GPRASP2 ARPC3 ARSI ASAH2B ASAP3 ASB2 ASCC3 ASNS ASPNAT
ASRGL1 ATAD3B ATF3 ATF5 ATF7IP2 ATOSB ATP1A3 ATP1B2 ATP2A3 ATP2B3 ATP8B3 ATRNL1 B3GALNT1 B3GNT7 BACH2 BAG3 BAHD1 BAIAP2 BAIAP2L1 BAIAP3 BAK1 BARX1 BARX2 BBS5 BCL2A1
BCOR BCORL1 BEX2 BEX4 BEX5 BHLHE40 BHLHE41 BICDL1 BMP5 BMP6 BMP8A BMP8B BRD2 BRI3BP BRMS1L BSPRY BTN1A1 BUD31 C19orf33 C1orf115 C1orf226 C1QL4 C3orf70 C8orf88 CA2
CA8 CABYR CACHD1 CACNA1D CACNA1H CACNA2D1 CACNA2D2 CACNG7 CACNG8 CAMKV CAMSAP3 CASC3 CASK CASZ1 CBL CBX4 CCDC181 CCDC6 CCDC68 CCDC74A CCDC85C CCDC88C CCDC92 CCL5 CCN5
CCND2 CCNJ CCNK CCNYL1 CCSER2 CCZ1B CD164 CD40 CD68 CD83 CDC42BPB CDCP1 CDH15 CDH18 CDIN1 CDK13 CDKL2 CDKL5 CDKN1C CDKN2C CDR2L CDV3 CDX2 CEBPA CEBPG
CENPV CEP15 CEP55 CEP57L1 CERS6 CES1 CFAP20DC CFAP300 CFAP46 CGAS CGREF1 CHD6 CHDH CHKA CHMP4C CHRFAM7A CHRM3 CHRNA3 CHRNB2 CHST11 CIB2 CITED4 CKB CKMT1B CLCN2
CLCNKA CLDN1 CLDN10 CLDN11 CLDN23 CLDN3 CLDN4 CLDN7 CLMN CLTA CMTM7 CNNM2 CNNM4 CNRIP1 CNTFR CNTNAP2 COBL COL11A1 COL1A1 COL4A5 COL5A3 COL9A3 COMP COX6B2 COXFA4L3
CPEB4 CPLX1 CPM CPNE7 CPT1A CPTP CRABP2 CRACD CRACR2B CREB5 CRTC3 CRYBG1 CRYM CSGALNACT2 CSPG4 CSRNP2 CTAGE8 CTDP1 CTSC CTSV CXADR CXCL1 CXCR4 CYB5R2 CYBA
CYGB CYP1B1 CYP26B1 CYP27B1 CYP4F22 CYSTM1 DACT2 DBNDD1 DCHS1 DDAH1 DDX43 DDX51 DDX56 DENND5B DEPDC7 DEPP1 DGAT2 DGKE DGKK DIAPH2 DKC1 DLL3 DLL4 DLX3 DLX4
DMAP1 DMBX1 DNAAF3 DNAH14 DNAH3 DNAJA4 DNAJB1 DNAJC9 DNPH1 DOC2B DPF1 DPYSL4 DPYSL5 DRAXIN DSC3 DSG2 DSPP DTNB DUSP12 DUSP15 DUSP2 DUSP5 DUSP6 DUSP8 DUSP9
DYNLL1 DYRK1B EBF3 ECE1 ECEL1 ECH1 ECHDC2 ECHDC3 EEF1A2 EEIG1 EEPD1 EFHD1 EFNB2 EFNB3 EFR3B EGFLAM EGR2 EHD1 EHD4 EID2 EIF1 EIF3A EIF3J EIF3K EIF4G2
EIF5 EIF5A2 ELF3 ELFN1 ELL3 ELMOD1 ELOVL2 ELOVL7 EMB EML2 EML4 EMX1 ENOSF1 ENPP1 ENPP4 ENPP5 ENTPD3 EOMES EPB41 EPB41L2 EPB41L3 EPB41L4B EPB41L5 EPCAM EPHA10
EPHA3 EPHA7 EPHB2 EPHB3 EPHB6 EPOP EPS8L2 EREG ERRFI1 ERVMER34-1 ESAM ESPN ESRP2 ESX1 ESYT3 ETV1 EZR F11R F2RL1 F8A1 FA2H FABP5 FAF1 FAHD2B FAM135A
FAM162A FAM171B FAM174B FAM184A FAM199X FAM220A FAM221A FAM222A FAM222B FAM241A FAM241B FAM24B FAM43A FAM53C FAM81A FBL FBLN1 FBRSL1 FBXO10 FBXO17 FBXO2 FBXO27 FBXO6 FCGBP FGF5
FGFR2 FGFR3 FGFR4 FGFRL1 FIBCD1 FIGNL1 FLT4 FLVCR2 FMNL3 FN3K FNDC1 FOS FOSB FOXA2 FOXD1 FOXI3 FOXK2 FOXO3 FRAT2 FREM2 FRMD5 FRMPD1 FRRS1L FUOM FUT4
FYN FZD5 FZR1 GAB2 GABBR2 GABRB2 GABRD GALC GALM GALNT17 GALNT6 GAREM1 GAREM2 GAS2L3 GATA2 GATA5 GATM GBX2 GCC1 GDA GDF11 GDI1 GGA2 GJA3 GJB2
GLB1L2 GLCCI1 GLDC GLS2 GMIP GNA15 GNG5 GNG7 GOLGA6L9 GOLGA7B GOLT1A GPC4 GPR137B GPR157 GPR158 GPR160 GPR4 GPRASP1 GPRIN1 GRB10 GRHL1 GRIK5 GRIN2A GRK5 GRTP1
GSPT2 GSTO2 GTF3C6 GUCY1A2 GUCY1B1 H2AJ H2BC12 H3-7 H4C15 HAND1 HAP1 HAPLN3 HAS3 HBA1 HBEGF HCK HELLS HES2 HEYL HFE HHEX HID1 HLA-DQB2 HMGA1 HMGB3
HMX3 HOMER2 HOOK1 HOXA1 HOXB13 HOXB7 HOXB9 HPCAL4 HS6ST2 HSBP1L1 HSD17B12 HSPA12A HSPA1A HSPA2 HSPA4L HSPA6 HSPD1 HSPH1 HTATIP2 HTATSF1 HYLS1 ICAM1 IER2 IER3 IFFO2
IFIT2 IGF1R IGF2 IGF2BP1 IGFBPL1 IGSF11 IL10RA IL17RB IL18 INA INPP5A INPP5F INTS13 INTS15 INTU IPO7 IQCB1 IQSEC2 IRAK1 IRAK1BP1 IRAK3 IRF6 IRF7 ISL1 ISYNA1
ITGA6 ITGB4 ITGB5 ITIH5 ITM2A ITPR3 ITPRIP ITPRIPL1 JADE3 JAG2 JAK1 JAM3 JMJD1C JPT1 JUN JUP KATNA1 KCNC3 KCNG3 KCNK5 KCNK6 KCNN1 KCNQ2 KCNQ5 KCTD5
KCTD7 KDM6A KDR KHDRBS3 KIAA0040 KIAA1549L KIF17 KIF20B KIF21A KIF26A KIF3C KIRREL2 KLC3 KLF10 KLF11 KLF14 KLF4 KLHL13 KLHL15 KLHL26 KNDC1 KPNA4 KRT18 KRT19 KRT8
KSR1 LACTB2 LAGE3 LAMA5 LAMC2 LAMC3 LAMP3 LCA5 LCOR LHX6 LILRA3 LIMS2 LIPG LLGL2 LMX1B LOC102724023 LONRF2 LONRF3 LOXL4 LPAR2 LPAR3 LRAT LRCH2 LRFN1 LRIF1
LRP2 LRRC15 LRRC20 LRRC3 LRRC32 LRRC37B LRRC8B LRRN1 LRWD1 LSR LTBP3 LXN LY75-CD302 LYAR LYNX1 LYSMD4 LZTS1 MAD1L1 MAFA MAL2 MALL MAN1A1 MAN2A2 MAP2K3 MAP3K10
MAP4K1 MAP7 MAP7D2 MARCHF3 MARCHF8 MARVELD2 MCC MCRIP1 MCTP1 MED12L MED29 MEF2C MERTK MFAP2 MFAP3L MFGE8 MGAT4A MICAL1 MICALL2 MID2 MIIP MINDY4 MLXIP MMACHC MMP16
MMP17 MNMIP1 MOCOS MORC4 MOSPD1 MPV17L MPZL3 MRPS34 MSL3B MST1R MT1E MTMR9 MTO1 MTSS1 MUC3B MXRA5 MXRA8 MYBL2 MYEF2 MYEOV MYH14 MYL9 MYO1B MYO1D MYO5A
MYO5C MYO6 MYORG MYPN N4BP3 NALF2 NAP1L5 NAPRT NBPF1 NCAM1 NCAN NCAPG NCCRP1 NCEH1 NCKAP1 NCOA1 NDUFV3 NEBL NEFH NELL2 NES NETO2 NFASC NFATC1 NFATC2
NFIA NFKB2 NFKBIA NFKBIB NGEF NGFR NHERF1 NHSL3 NKD2 NKRF NKX6-2 NLRP5 NOLC1 NOMO1 NOTCH1 NOVA2 NPAS1 NPAS2 NPPC NR4A1 NRARP NRAS NRIP3 NRXN2 NSUN5
NTN1 NTRK1 NTSR1 NUP210 NUP62CL NUP98 OCIAD2 OCLN OCRL ODF2L OLFM2 OOEP OPHN1 OPLAH OXTR P2RY2 P4HA3 PABPC4 PADI2 PAF1 PAIP2B PAK4 PALD1 PAQR5 PARD3
PARD6G PARP16 PAX2 PBX3 PCBP2 PCDH10 PCDH7 PCDH9 PCDHA12 PCDHB16 PCDHGB7 PCOLCE2 PCSK6 PDCD11 PDCD2 PDCD2L PDE10A PDE3B PDGFB PDHX PDLIM1 PDLIM4 PDZD8 PEAR1 PELI1
PER1 PER3 PERP PGAM5 PGAP2 PGF PGM2L1 PHETA1 PHF21B PHF24 PHF3 PHKA1 PHLDA2 PHOSPHO1 PIGO PIK3AP1 PIKFYVE PIM2 PIP4K2C PITPNC1 PKIB PKN1 PKP2 PKP3 PKP4
PLAAT1 PLAGL1 PLAGL2 PLBD1 PLCE1 PLCG2 PLCH2 PLCXD1 PLEKHA1 PLEKHB1 PLEKHG1 PLEKHG2 PLEKHG6 PLEKHH2 PLPPR3 PLS1 PLTP PLXNA3 PNMA3 PODXL PODXL2 POLR1E POLR2A POLR2D POLR3A
POU3F1 POU3F3 PPA1 PPARG PPFIA1 PPFIBP2 PPL PPP1R11 PPP1R13B PPP1R14A PPP1R14C PPP1R16B PPP1R1B PPP2R2C PRAME PRDM2 PRG2 PRKAA2 PRKAB1 PRKAR2A PRKCG PRKCH PRKCZ PROS1 PRPF38B
PRR13 PRR36 PRRX2 PRSS3 PRXL2A PSMC4 PTCHD3 PTEN PTGDS PTGER4 PTGES2 PTPN12 PTPN3 PTPRH QNG1 QPCT QSER1 RAB11FIP1 RAB37 RAB39A RAB39B RAB3B RAB3D RAB3IP RAB4A
RAB6B RADX RALGAPA1 RAP1GAP RAP1GAP2 RAPGEF5 RASD1 RASGEF1A RASGRF2 RASGRP2 RASSF8 RBAK-RBAKDN RBM11 RBM3 RBM38 RBP7 RCOR1 RCOR2 RDH13 RELA REM1 REPS1 RERE RET RETREG1
REXO2 RFPL4A RGMA RGPD8 RGS16 RHCG RHOD RHOF RHOG RHOU RHOV RHPN2 RIBC2 RIGI RIMKLA RIMS4 RIOX1 RMC1 RMND5A RND1 RNF128 RNF144A RNF149 RNF157 RNF168
RNF182 RNF19B RNF38 RORA RP9 RPF2 RPP25 RPRD1A RPS16 RPS6KL1 RPUSD1 RRAD RRAGC RRAGD RRN3 RRP12 RSPH4A RTKN RTKN2 RTL5 RYR1 S100A4 SACK1G SACK1H SAMD4B
SAP130 SARS2 SBK1 SCARB1 SCIN SCML2 SCN8A SCO2 SCYL2 SDR16C5 SEC63 SELENOV SEMA3D SEMA3E SEMA4B SEMA4G SEMA6A SEMA7A SEPHS2 SERPINB1 SERPINB9 SERPINE1 SESN2 SESN3 SFMBT2
SFTPA2 SFXN4 SH2D3A SH3BGRL2 SH3RF2 SHH SHOC2 SHTN1 SIGIRR SIK2 SIRT1 SIRT2 SKI SLAIN1 SLC10A3 SLC12A6 SLC12A7 SLC16A10 SLC17A7 SLC19A3 SLC1A2 SLC22A31 SLC25A14 SLC25A21 SLC25A28
SLC25A4 SLC27A2 SLC29A1 SLC30A1 SLC30A2 SLC35F3 SLC38A4 SLC40A1 SLC45A4 SLC52A3 SLC66A2 SLC6A15 SLC6A17 SLC6A8 SLC7A10 SLC9A1 SLC9A2 SLCO4A1 SLFN11 SLFN13 SLIT3 SLITRK2 SLK SMAP1 SMARCA1
SMIM29 SMPD2 SMTNL2 SNAI1 SNAPC1 SNRPN SNX10 SOCS3 SORBS1 SORL1 SOWAHB SOWAHC SOX17 SOX8 SOX9 SP6 SPAG9 SPATS2L SPINT1 SPINT2 SPNS2 SPRED2 SPRING1 SPRY4 SPX
SRMS SSX2IP ST8SIA4 STAT4 STIM1 STK26 STK32C STK33 STK38L STOX1 STOX2 STPG1 STRBP STXBP5 SULT4A1 SUPT5H SV2B SVIL SYBU SYN2 SYNM SYT1 SYT12 SYT13 SYT7
SYT9 TACC2 TAF4B TAFAZZIN TANC2 TBC1D30 TBCB TBX18 TBXA2R TC2N TCEA3 TCF12 TCF7L1 TCF7L2 TCP1 TEAD4 TENT5B TES TESC TESK1 TEX9 TFCP2L1 TFDP2 TGFA TGM2
TGOLN2 THAP12 THBD THSD4 THSD7A TIMM50 TLE3 TLL2 TMC4 TMC5 TMC6 TMCC3 TMEM120B TMEM144 TMEM151A TMEM179 TMEM185B TMEM201 TMEM25 TMEM26 TMEM41A TMEM52 TMEM98 TMPRSS2 TNFAIP2
TNFAIP3 TNFRSF10D TNFRSF11A TNFRSF1B TNFSF9 TNIK TNIP2 TNK1 TNNI3 TOR4A TOX2 TPD52 TPD52L1 TPPP TPRN TRIM24 TRIM28 TRIM3 TRIM36 TRIM59 TRIM6-TRIM34 TRNP1 TRPS1 TRPV2 TSPAN13
TSPAN15 TSPAN18 TSPAN33 TSPYL1 TSPYL2 TSPYL5 TSR2 TTC27 TTC28 TTC39A TTC7B TTC9B TTLL7 TTYH2 TUBB2B TUBB4A TUBGCP2 TULP4 TVP23C-CDRT4 TXNL4A UAP1 UBAP2 UBASH3B UBE2E2 UBE2S
UGT8 ULBP1 ULBP3 ULK2 UNC5B UNC5C UPF3B UPK1B UPP1 USF2 USP11 USP2 USP36 USP38 USP9X VAMP8 VILL VPS35L VSTM2L VWA1 VWDE WAPL WASF1 WASF3 WASHC2C
WDR62 WEE1 WIPF3 WLS WNK1 WNK2 WNT2B WNT4 WNT7B WNT9A WSCD1 WT1 WTIP XK XKR7 XKR8 XRCC3 YBX2 YES1 YY1AP1 ZBED5 ZBTB10 ZBTB24 ZBTB44 ZCCHC12
ZCCHC7 ZDHHC21 ZDHHC9 ZFAND3 ZFAND4 ZFP36 ZFP36L2 ZFP92 ZIM3 ZNF10 ZNF107 ZNF140 ZNF146 ZNF165 ZNF185 ZNF195 ZNF211 ZNF215 ZNF229 ZNF268 ZNF275 ZNF280C ZNF30 ZNF329 ZNF331
ZNF354C ZNF391 ZNF48 ZNF511 ZNF518A ZNF518B ZNF546 ZNF569 ZNF583 ZNF585B ZNF595 ZNF605 ZNF641 ZNF677 ZNF711 ZNF761 ZNF768 ZNF770 ZNF780A ZNF780B ZNF829 ZNF850 ZNHIT6 ZP3 ZSWIM5

Down-regulated or lower (1481):
AARS1 AASS ABCB6 ABCC4 ABCD3 ABCE1 ABCG2 ABHD12 ABHD2 ABHD4 ACACA ACAD10 ACADVL ACLY ACO2 ACSF2 ACSL3 ACSL5 ACTBL2 ACTG1 ACTG2 ACTR3 ADAM12 ADAM22 ADAM9
ADAMTS1 ADAMTS12 ADAMTS2 ADAT1 ADGRA2 ADGRE1 ADH5 ADORA2B AGPAT3 AGPAT5 AGPS AHCYL1 AHR AK3 AK5 AKAP11 AKR1A1 AKR1B1 AKR1B10 AKR1C1 AKR1C2 AKR1C3 ALAD ALDH1A1 ALDH2
ALDH3A1 ALDH3A2 ALDH3B1 ALDH6A1 ALG2 ALG5 ALG8 ALPK1 ALPK2 AMIGO2 AMOTL2 AMPD2 AMPH AMZ2 ANGPT1 ANKIB1 ANKRD13C ANO10 ANXA1 ANXA2 ANXA5 ANXA6 AP1S1 AP1S2 AP2A1
AP2S1 AP3B2 AP3S2 APBA2 APOBEC3B APOBEC3C APOBEC3G APOL1 APOL2 APOL3 APOLD1 AREG ARFIP1 ARGLU1 ARHGAP28 ARHGAP9 ARHGEF1 ARHGEF2 ARL4D ARL6IP5 ARLN ARMC9 ARNT2 ARPC4-TTLL3 ARPC5
ARRDC3 ARRDC4 ASAH1 ASB5 ASH2L ASMTL ASPH ATG2B ATL3 ATP10D ATP1A4 ATP5F1A ATP5MC3 ATP5MF ATP5PB ATP5PO ATP6AP2 ATP6V0A1 ATP6V0B ATP6V0D1 ATP6V0E1 ATP6V1A ATP6V1B2 ATP6V1E1 ATP8B1
ATP8B2 ATP9A ATPSCKMT ATXN10 AXL B2M B3GAT3 B4GALT5 B4GAT1 BABAM1 BACE1 BACE2 BAG4 BAMBI BBS2 BBS7 BCAR3 BCAT1 BCAT2 BCKDHB BCL2L13 BDH2 BDNF BECN1 BET1
BEX2 BICC1 BID BIN3 BIVM BLOC1S4 BLVRB BMP1 BMP4 BNIP3L BPGM BRF2 BRIP1 BRIX1 BST2 BTBD6 BTN3A1 BTN3A2 BTN3A3 C11orf71 C1orf74 C1QTNF6 C1R C1RL C1S
C21orf91 C2CD2 C3 C5orf15 C5orf24 C8orf48 CA12 CAB39L CADM1 CALB2 CALCOCO1 CALD1 CALHM5 CALR CALU CANX CAPZA1 CASD1 CASP1 CASP4 CAV1 CAVIN1 CBFB CBR1 CBR3
CCAR2 CCDC117 CCDC25 CCDC3 CCDC47 CCDC71L CCDC80 CCNG2 CCT5 CCT8 CD163L1 CD1D CD44 CD46 CD47 CD63 CD82 CD9 CD99 CDC27 CDC42EP3 CDH11 CDH13 CDH2 CDH6
CDK5 CDK5RAP3 CDKN1B CDKN2B CDS2 CELSR3 CEMIP CEP41 CERCAM CERK CES2 CFDP1 CFH CHML CHMP1B CHMP7 CHPF CHPF2 CIRBP CIRSR CITED2 CKAP4 CKLF CLCC1 CLDND1
CLIC1 CLIC4 CLMP CLN5 CLPTM1 CLSTN2 CLTC CLTCL1 CLU CMBL CMPK1 CNN2 CNN3 CNOT7 CNOT8 CNPPD1 CNRIP1 COA3 COA5 COASY COG3 COG4 COL12A1 COL16A1 COL1A2
COL4A1 COL4A2 COL5A1 COL6A1 COL6A2 COL6A3 COL7A1 COL8A1 COLEC12 COMMD6 COMMD7 COMT COPA COPB1 COPE COPS7A COPS8 COPZ2 COQ8B COQ9 COX4I1 CPA4 CPNE1 CPQ CPT1C
CPT2 CPZ CREB3L2 CREBL2 CREG1 CRELD2 CRISPLD2 CRMP1 CRNKL1 CROT CRTAP CRYZ CRYZL1 CSDE1 CSF1 CST3 CTDSPL CTSA CTSB CTSF CTSL CTSS CTTNBP2NL CUL4A CXCL12
CYB561A3 CYB5D2 CYB5R1 CYB5R3 CYBRD1 CYLD CYP4F11 CYP4V2 DAAM2 DAB2 DBT DCAF7 DCAKD DCBLD2 DCTN6 DDA1 DDB1 DDIT4 DDR2 DDX17 DDX41 DDX47 DDX5 DERL2 DGLUCY
DHCR24 DHFR DHX35 DHX40 DHX9 DIPK1A DKK3 DLC1 DLG1 DMAC1 DNAJB14 DNAJB4 DNAJC22 DNAJC3 DNAJC30 DNAJC7 DNTTIP1 DOCK10 DOK7 DPM3 DPYD DPYSL2 DPYSL3 DSE DSTN
DTD1 DUSP10 DUSP14 DUSP3 DUSP4 DYNC1LI2 ECM1 EDEM1 EDEM2 EDIL3 EEF2 EFEMP2 EFHC1 EFR3A EFTUD2 EGF EHD2 EID1 EIF1AY EIF2S2 EIF2S3 EIF3D EIF3E EIF3L EIF4B
EIF4E3 EIF4EBP1 EIF5AL1 ELL2 ELOF1 ELOVL6 ELP3 EMC3 EMP1 ENC1 ENG ENO2 ENPP2 EPAS1 EPHA4 EPHX1 EPM2AIP1 ERAP1 ERAP2 ERGIC3 ERI1 ERI3 ERLIN2 ESCO2 ESD
ETFB EVA1A EVI5 EXOC4 EXT1 EXT2 EXTL2 EXTL3 EYA1 EYA4 F2R F2RL2 F3 FADS2 FAM107B FAM114A1 FAM167A FAM20C FAM32A FAM47E-STBD1 FASTK FBLIM1 FBLN7 FBN1 FBN2
FBXL7 FBXO25 FBXO32 FCSK FDFT1 FDPS FECH FGF13 FGFR1 FHOD1 FILIP1L FKBP10 FKBP1A FKBP7 FKBP9 FLOT1 FN1 FNTA FOCAD FOXF1 FPGT FRMD6 FRY FSTL1 FTH1
FTL FTO FUCA1 FZD2 FZD7 G0S2 G6PC3 GAA GABARAP GABARAPL1 GABARAPL2 GABRA2 GABRB3 GALNT9 GANAB GAPDH GART GAS6 GATAD1 GATB GATD3 GBA1 GBE1 GBP1 GBP2
GCLM GCSH GDAP1 GDNF GET1 GET3 GFM1 GFM2 GFRA1 GGT5 GGT7 GJA1 GLB1 GLDN GLG1 GLIPR1 GLMN GLRX GLS2 GMFG GNA13 GNAI1 GNG11 GNG12 GNG2
GNPTG GOLGA7 GOLT1B GORASP2 GOT2 GPAT4 GPCPD1 GPD2 GPNMB GPR108 GPR176 GPR39 GPX1 GPX3 GPX8 GRAMD2B GRN GSDMD GSDME GSR GSTM3 GSTP1 GTSE1 GUCD1 GYPC
GZF1 H2AZ2 HBP1 HCFC1R1 HDAC5 HDGFL3 HEBP1 HECTD3 HECW1 HEG1 HEMK2 HERC3 HERPUD1 HEXB HFE HGSNAT HHIPL2 HIBADH HIF1A HLA-A HLA-B HLA-C HLA-DMA HLA-DMB HLA-DPA1
HLA-DRA HLA-DRB1 HLA-DRB3 HLA-DRB5 HLA-F HLCS HMBS HMG20B HMGB1 HMGCS1 HMOX1 HMX1 HNRNPA3 HNRNPH1 HNRNPK HNRNPR HNRNPUL1 HOXD8 HP1BP3 HSBP1 HSP90AA1 HSP90B1 HSPA13 HSPA5 HSPA9
HYCC1 IARS1 IARS2 IFFO1 IFI16 IFI30 IFI44 IFI6 IFNAR1 IFNGR1 IFNGR2 IFT70A IGFBP2 IGFBP3 IGFBP5 IGFBP6 IGFBP7 IGSF3 IKBKB IKBKE IL10RB IL17RA IL21R IL6ST IL7R
ING4 INSIG1 INTS10 INTS9 IPO5 IRF1 IRX1 IRX2 ITFG1 ITGA1 ITGA11 ITGA4 ITGA8 ITGAX ITGB3 ITGBL1 ITM2B ITM2C JAGN1 JMJD8 KANSL1 KATNAL1 KATNB1 KCNE4 KCTD12
KCTD20 KCTD9 KDELR1 KDELR3 KDM5D KDSR KEAP1 KIAA0930 KIAA1143 KIF13B KIF20A KIFC3 KIRREL1 KIT KLHL9 KREMEN1 KRIT1 KRT81 KRT86 KRTAP1-5 KYNU LACTB LAMA4 LAMB1 LAMB3
LAMC1 LAMTOR1 LAMTOR5 LANCL1 LAPTM5 LARGE1 LARS1 LASP1 LAYN LDHA LDHB LDHD LDLR LEPROT LEPROTL1 LGALS3BP LIMCH1 LIMS1 LITAF LIX1L LMAN1 LMAN2 LMO7 LMOD1 LNPK
LONP1 LONP2 LOX LOXL2 LPAR1 LRP12 LRP8 LRRC41 LSM1 LTBR LY6E LYPD1 LYPD6 LYPD6B LZTR1 LZTS1 MACROH2A1 MAGEF1 MAGI1 MAK16 MAN1A2 MAN1B1 MAN2B1 MANF MAP3K14
MAP3K20 MAPK12 MAPRE1 MARCKS MASP1 MAT2A MATN2 MBNL2 MBTPS1 MBTPS2 MCF2L MCFD2 MCM3AP MCTP2 MDK MEAK7 MED4 METAP2 MGLL MGST1 MICU3 MIMS2 MIPEP MLLT11 MLXIPL
MMP12 MMP13 MMP14 MMP2 MMUT MOCS1 MPDU1 MPG MPLKIP MPPED2 MPRIP MPST MPZL1 MRC2 MRPL13 MRPL24 MRPL34 MRPL40 MRPL45 MRPL51 MRPL57 MRPS18B MRPS27 MRPS33 MSMO1
MSN MT1X MTAP MTDH MTERF1 MTG2 MTSS2 MTUS1 MVP MXD3 MYCBP2 MYD88 MYDGF MYLK MYOF MZT1 N4BP2L2 NAA20 NAA38 NAAA NABP1 NAE1 NAGLU NAMPT NANS
NASP NAXD NBR1 NCAPD2 NDRG1 NDRG3 NDUFA6 NECTIN3 NEDD4 NEDD4L NEDD9 NEIL3 NEK9 NFE2L2 NFS1 NHS NIBAN1 NID2 NKIRAS2 NLRP1 NMT1 NMT2 NNMT NNT NOB1
NONO NOP53 NPPC NPRL2 NQO1 NR3C1 NREP NRG1 NRN1 NRSN2 NSD3 NSF NSFL1C NTN4 NUCB2 NUDT12 NUDT18 NUDT21 NUDT6 NUP160 NUTF2 NXN NYAP2 OAT OBSL1
OGDH OGFOD1 OGFRL1 OLA1 OLFM1 OLFML2B OLR1 OPN3 OR6C74 OS9 OSBPL3 OSBPL9 OSGIN1 OSMR OSTC OVCA2 P2RX7 P3H1 P3H2 P3H3 P4HA2 PACSIN2 PAFAH2 PALLD PAMR1
PAPSS1 PAPSS2 PARP4 PARVA PBK PBXIP1 PCBP3 PCCA PCDH18 PCDHB14 PCDHB16 PCDHGC3 PCED1A PCID2 PCMTD2 PCNA PCOLCE PCYOX1 PDE4DIP PDE5A PDGFD PDGFRB PDGFRL PDHA1 PDHB
PDIA3 PDIA4 PDIA6 PDLIM2 PDZRN3 PEG10 PET100 PEX5 PFKL PFKM PGK1 PGLS PGRMC2 PHB2 PHF5A PHGDH PHKB PHLDA1 PHLDB2 PHTF1 PI4KA PIGF PIGK PIGT PIGU
PINK1 PIP4K2B PIR PISD PITPNB PKM PLA2G4A PLAA PLAAT4 PLAT PLAUR PLCB4 PLCD1 PLD3 PLEKHA2 PLEKHA3 PLEKHA4 PLEKHA6 PLGRKT PLK2 PLOD2 PLPBP PLPP4 PLPP5 PLPP6
PLPPR4 PLSCR1 PLSCR4 PLXNB2 PM20D1 PMPCB PNKD PNMA2 POGLUT2 POLDIP3 POLR1A POLR1D POLR2B POLR2F POLR3D POMP POTEF PPARGC1A PPIB PPME1 PPP1R14B PPP2CB PPP2R1A PPP2R2B PPP3CA
PPP6R2 PRCP PRDX1 PRDX2 PRDX3 PRICKLE2 PRKAR1A PRKAR2B PRKD2 PRKD3 PRKRA PRMT6 PRNP PROC PRPS2 PRR5L PRSS23 PRTFDC1 PRUNE2 PSG4 PSKH1 PSMA1 PSMA5 PSMA7 PSMB3
PSMB4 PSMB8 PSMC2 PSMD1 PSMD7 PSME3IP1 PTGFR PTGFRN PTGR1 PTK7 PTMA PTMS PTN PTPN1 PTPRG PTPRJ PTPRK PTPRM PTPRN PTTG1IP PTX3 PVR PXDN PXK PXMP2
QARS1 R3HCC1 RAB31 RAB5C RAB8B RAB9A RABAC1 RAC2 RAD21 RAI14 RALGAPA2 RANBP6 RANGAP1 RAP1A RARB RASSF2 RBBP7 RBCK1 RBFOX2 RBL2 RBM12 RBM48 RBPJ RBX1 RCN1
REEP4 RFTN1 RHEB RHOA RHOBTB2 RHOBTB3 RHOC RIC1 RIN2 RNASE3 RNASEK RNASEL RNF145 RNF150 RNF170 RPL13A RPL15 RPL17-C18orf32 RPL19 RPL21 RPL23 RPL26 RPL27 RPL34 RPL5
RPL7A RPL9 RPN2 RPS27L RPS4Y1 RPS6 RPS8 RPSA RRAD RRAGA RRP7A RTCB RTF2 RTL6 RUSF1 RWDD2B S100A9 S1PR3 SAA2 SAMD9 SAMD9L SAMHD1 SAMM50 SARAF SARS1
SCAND1 SCARA3 SCARB2 SCARF2 SCD5 SCFD2 SCG2 SCO1 SCRN2 SCUBE1 SDC2 SDCBP SDHA SDHC SEC13 SEC22B SEC24D SEC31A SEC61B SECTM1 SEL1L3 SELENBP1 SELENOF SELENOP SEM1
SEMA3A SEMA3B SEMA3C SEMA5A SEPTIN11 SEPTIN2 SEPTIN4 SEPTIN8 SERBP1 SERINC3 SERPINE2 SETD7 SF3B3 SGCE SGSM3 SH3BGRL SH3BP4 SHCBP1 SHISA5 SHPK SIL1 SIPA1L2 SIRPA SKP1 SLC12A4
SLC12A8 SLC14A1 SLC16A2 SLC16A4 SLC1A1 SLC1A3 SLC1A5 SLC20A1 SLC20A2 SLC22A4 SLC23A1 SLC25A11 SLC25A24 SLC25A32 SLC25A37 SLC25A6 SLC27A1 SLC2A1 SLC2A10 SLC2A3 SLC30A7 SLC31A1 SLC33A2 SLC35B2 SLC35D1
SLC35H1 SLC38A2 SLC38A3 SLC39A14 SLC3A2 SLC43A3 SLC44A2 SLC44A3 SLC46A3 SLC5A3 SLC6A6 SLC6A9 SLC71A1 SLC7A11 SLC7A2 SLC7A5 SLC9A8 SLC9D1 SLCO2B1 SLFN5 SLIT2 SLPI SMAD3 SMAD6 SMARCA2
SMARCA4 SMARCB1 SMARCD3 SMIM26 SMIM3 SMOX SMURF2 SNAI2 SNAP25 SNAP29 SNAPC3 SND1 SNRPB SNRPB2 SNRPD3 SNTB1 SNU13 SNX18 SOCS5 SORD SP100 SP3 SPARC SPATC1L SPCS3
SPIDR SPOCK1 SPTLC3 SQSTM1 SRD5A1 SRGN SRI SRPX SRPX2 SRR SRSF2 SRSF6 SRXN1 SSBP2 SSR2 SSR3 ST13 ST3GAL1 ST3GAL2 STARD13 STARD3 STARD4 STC1 STEAP1 STEAP2
STEAP3 STING1 STK16 STMN3 STON1 STRA6 STT3A SUCLA2 SUCLG2 SULF2 SULT1A1 SUMF1 SUN2 SUPT4H1 SURF4 SUSD2 SV2A SYDE1 SYNGAP1 SYT12 SYT14 SZRD1 TACC1 TACR1 TALDO1
TAPBP TAPBPL TBC1D10A TBC1D19 TBC1D2 TBC1D20 TBC1D22A TBX3 TBXAS1 TCAF1 TCF25 TCF7L2 TCTA TENT5A TFAP2A TFAP2C TFPI2 TFRC TGFB2 TGFBI TGFBR2 THBS1 THY1 TIA1 TIMM17A
TIMP2 TIMP3 TIMP4 TINAGL1 TKT TLE4 TLR4 TM2D2 TM9SF2 TMED7 TMEM101 TMEM107 TMEM109 TMEM130 TMEM132B TMEM14C TMEM161A TMEM192 TMEM208 TMEM230 TMEM243 TMEM256 TMEM259 TMEM45A TMEM47
TMEM50B TMEM59 TMEM69 TMEM9 TMPRSS4 TMSB10 TMSB4X TMTC1 TMUB2 TNFAIP1 TNFRSF11B TNFRSF1A TNKS TNNC1 TNS3 TOM1 TOMM20 TOMM22 TOMM34 TOX4 TPI1 TPM1 TPM4 TPMT TPST2
TPT1 TRADD TRAM1 TRAM2 TRAPPC1 TRAPPC6A TREX1 TRIM13 TRIM16 TRIM2 TRIM38 TRIM4 TRIM6-TRIM34 TRIOBP TRIP6 TRMU TRPC4AP TRPM4 TSC22D1 TSLP TSPAN2 TSPAN3 TSPAN7 TSPO TSTD1
TTC38 TTC8 TTF2 TTLL12 TUBA1B TUBA1C TUBA4A TUBB TUSC3 TWIST1 TWIST2 TXN2 TXNDC11 TXNDC5 TXNIP TXNRD1 U2AF1 UBA3 UBA7 UBAC2 UBAP2L UBB UBE2G2 UBE2L3 UBE2L6
UBLCP1 UCHL1 UFD1 UFM1 UGCG UGDH UGGT2 UHMK1 UQCC1 UQCR10 UQCR11 UQCRC1 UQCRQ UROD USB1 USO1 USP21 USP22 USP5 USP9Y UST VAMP5 VANGL1 VAT1 VAT1L
VCAM1 VDAC1 VDAC3 VMP1 VPS16 VPS25 VPS26C VPS28 VPS35 VPS37A VPS50 VSIG2 WARS2 WDR1 WDR18 WDR3 WDR5B WIPI1 WNT5A WNT5B WRN WWC3 XPNPEP3 XPO7 XRCC6
XRN2 XYLT1 YARS1 YBX3 YIPF3 YIPF5 YPEL2 YWHAB YWHAE YWHAZ ZBED8 ZDHHC2 ZDHHC20 ZDHHC3 ZFP28 ZFP36L1 ZFY ZIK1 ZNF260 ZNF300 ZNF367 ZNF395 ZNF415 ZNF470 ZNF502
ZNF512 ZNF549 ZNF655 ZNHIT1 ZRANB2 ZSCAN18

Gene list: GSE142210 2 V 0 PANOBINOSTAT HUMAN
Study: GSE142210
